# GSE220520 6 V 8 ETHANOL MOUSE

Organism: Mus musculus
Source: Enrichr library RummaGEO DrugPerturbations 2025
Set type: genes differentially expressed after treatment with a drug or compound
Resource: https://rummageo.com/

Up-regulated or higher (1189):
Abca1, Abcc5, Abcd4, Abce1, Abcf3, Abi2, Ablim3, Acbd3, Acod1, Acox2, Acp3, Acvr1b, Adamts15, Adamts4, Adamts1, Adamts6, Adamts9, Adar, Adcy1, Adgrb1, Adgrg1, Adgrg5, Adgrg7, Adh7, Adm2,
Adora2a, Adpgk, Adprh, Adrb2, Afdn, Aff4, Agap1, Ager, Agfg1, Ago2, Ahi1, Aifm2, Ak6, Akap12, Akirin1, Aldh3a1, Aldh3b1, Aldoa, Alkbh2, Alkbh6, Alpk1, Amn, Ampd3, Angpt2, Ankrd27,
Ano10, Aoah, Ap1s3, Ap2a1, Apaf1, Apcdd1, Apcs, Arf4, Arf6, Arfip1, Arfip2, Arhgap27, Arhgap32, Arhgdia, Arhgef10l, Arid3a, Arid5a, Arl1, Arl11, Arl2bp, Arln, Arpc1b, Arpc3, Arpc5, Arpin,
Arsg, Asb4, Asb7, Asb8, Asprv1, Atg16l2, Atosb, Atp1a3, Atp2a2, Atp6ap2, Atp6v1g1, Atxn7l3, Avpi1, B3galt1, B3gat1, B3gnt3, B4galnt4, Barx2, Batf, Baz1a, Bbs2, Bcl10, Bcl2l1, Bcl2l2, Bcl6b,
Bcl7b, Bet1l, Bicd1, Birc2, Blzf1, Bmi1, Bmper, Borcs7, Braf, Brd8, Brpf3, Bst1, Btg2, Btg3, Bud13, Bysl, Ca4, Caap1, Cadm4, Calr, Camkk1, Cant1, Capg, Cpb2, Card19,
Caskin2, Casz1, Catsperb, Ccar1, Ccdc120, Ccdc125, Ccdc137, Ccdc149, Ccdc186, Ccdc82, Ccdc88a, Ccdc88b, Ccdc97, Ccdc9b, Ccl19, Ccl2, Ccl5, Ccne1, Ccng1, Ccnjl, Ccnl2, Ccnt1, Ccrl2, Cd14, Cd24a,
Cd274, Cd28, Cd300lf, Cd33, Cd34, Cd38, Cd47, Cd63, Cd9, Cd93, Cdc42ep2, Cdc42ep5, Cdk20, Cdk2ap1, Cdk9, Cdkn1a, Cebpd, Celf4, Cenpt, Cenpw, Cep170, Cep170b, Cep76, Cep85, Cerkl,
Cfap210, Cfap300, Cfap69, Cfl1, Ch25h, Champ1, Chd4, Chd7, Chi3l1, Chst11, Chst13, Cic, Cidec, Ckap4, Clba1, Clcn5, Cldn14, Cldnd1, Clec4e, Clic1, Clic4, Cltb, Cnbd2, Cnot9, Cog8,
Col4a1, Col4a2, Coq8b, Coro1a, Cox18, Cp, Cpne1, Cpne8, Cracr2a, Creb3l1, Crispld1, Crispld2, Crlf2, Crnkl1, Crtc3, Cry1, Crybb3, Crybg1, Csf2rb, Csf3, Cstb, Ctbs, Ctdnep1, Ctif, Ctsl,
Cttnbp2nl, Cul1, Cul7, Cxcl14, Cxcl9, Cyb561, Cyfip2, Cyp11b2, Cyp1b1, Cyrib, Dapk3, Daxx, Dbn1, Dcbld2, Dcp1a, Ddit3, Ddx1, Ddx19b, Ddx28, Ddx39a, Def6, Derl3, Desi2, Dhx38, Dhx8,
Dkk3, Dlgap2, Dmxl2, Dnah2, Dnah6, Dnaja3, Dnajb5, Dnajc10, Dnajc12, Dnhd1, Dnm2, Dok3, Dop1a, Dot1l, Dpep2, Dpep3, Dph3, Dph5, Dpp9, Dram1, Dstn, Dtx2, Duoxa2, Dus2, Dusp2,
Dusp8, Dytn, Ears2, Ecscr, Ednra, Efcab5, Ehd4, Lbp, Eif2ak2, Eif2b1, Eif3b, Eif4a1, Eif4e, Eif4g3, Eif6, Elf3, Elovl7, Elp5, Eme2, Eml5, Enc1, Enpp4, Ep400, Epb41, Epcip,
Epgn, Epn2, Eppk1, Erh, Esam, Ets2, Exoc5, Exosc1, Exosc4, Eya3, Ezh2, Ezr, Faap20, Fabp4, Fabp5, Fam98a, Farsa, Fastk, Fat1, Fbxl19, Fbxo28, Fbxo31, Fbxo4, Fbxw5, Fcamr,
Fcer1g, Fcho1, Fem1b, Fermt3, Ffar4, Fga, Fgb, Fgf23, Fgg, Fgl1, Fgl2, Fgr, Fhad1, Fkbp1a, Fkbp5, Flad1, Flot1, Flot2, Flvcr1, Fmnl1, Fmnl2, Fndc3b, Fndc4, Fosl1, Fosl2,
Foxa3, Foxp4, Foxred1, Fpr1, Fpr2, Frs2, Fst, Fstl1, Fstl3, Ftsj3, Fubp1, Fxyd5, Fyttd1, Fzd6, Gadd45g, Galnt2, Galnt7, Gan, Garin1a, Gas2l1, Gas6, Gata1, Gata2, Gata6, Gba1,
Gca, Gde1, Get4, Gfpt2, Gfra1, Ginm1, Gipc1, Gipr, Gja4, Gls, Gnai2, Gnat1, Gnl2, Golga5, Golph3, Golt1b, Gosr2, Got1l1, Gpatch4, Gpkow, Gpnmb, Gpr20, Gpr31, Gpr35, Gpr84,
Gprc5b, Gpsm3, Grb10, Grin2a, Grina, Gripap1, Grn, Gsdmd, Gsk3a, Gstcd, Gtf2a2, Gtf2b, Gtf2f1, Gtf3c6, Gucy2c, Gzmb, H13, H6pd, Hars1, Havcr2, Hcfc2, Hcrtr1, Heatr1, Hdc, Heg1,
Helq, Herc6, Hesx1, Hexim1, Hhip, Hif1a, Hilpda, Hk1, Hk3, Hmcn2, Hnrnpa1, Cpd, Hp, Hpx, Hrct1, Dap, Ibtk, Icam1, Ier3, Ier5, Ifrd1, Ift22, Igf2bp1, Igfbp1, Igsf5,
Ikbke, Il10, Il12rb1, Il17ra, Il18bp, Il18rap, Il1r1, Il1rl2, Il1rn, Il20rb, Il4ra, Ilf2, Impdh1, Inhbb, Insc, Ints7, Intu, Ipo4, Irak3, Irf7, Isg15, Isg20, Itga2, Itga4, Itga5,
Itga7, Itgam, Itgb2, Itgb3, Itih3, Itih4, Itm2c, Itprip, Jade2, Jak3, Jmjd1c, Junb, Jund, Kcnj14, Kcnt2, Kctd10, Kctd13, Kctd17, Kctd19, Kctd3, Kctd5, Kdf1, Kdm4a, Kdm5c, Kif3b,
Kif5b, Klc1, Klf3, Klhdc10, Klhl18, Klhl2, Klhl6, Kpna1, Kras, Kri1, Ktn1, Lama5, Lats1, Lcn2, Lcp2, Ldha, Lemd3, Lepr, Leprotl1, Lgals3bp, Lgals4, Limk1, Lin7b, Lins1, Litaf,
Lmna, Lmo4, Lpxn, Lrch3, Lrg1, Lrig2, Lrrc32, Lrrc59, Lta, Ltb4r1, Ly6d, Lysmd3, Lyve1, Mad1l1, Maged1, Malt1, Mamld1, Map3k1, Map3k14, Map3k6, Map3k8, Map4k4, Map7d1, Mapk7, Mapkapk2,
Mapre1, Marchf9, Mark2, Mark4, Mast1, Mast2, Mbd2, Mbd6, Mbtps2, Mcam, Mcemp1, Mctp2, Mdfi, Mdm2, Med12, Med19, Med24, Med27, Medag, Megf8, Metap1, Mettl1, Mettl9, Mff, Mgarp,
Mgat5, Midn, Mier2, Milr1, Mks1, Mlc1, Mlxip, Mmadhc, Mmp14, Mmp9, Morc4, Morf4l2, Mpg, Mphosph6, Mrap, Mrgbp, Mrpl17, Mrpl57, Mrps18b, Mrtfa, Ms4a4a, Ms4a8a, Msl1, Msn, Msrb3,
Mt3, Mtdh, Mthfr, Mtnr1b, Mtrex, Mvp, Mxd1, Mybl1, Myd88, Myo16, Myo1g, Myo5a, Myo7b, Myom3, Mysm1, Naa40, Nacc1, Naif1, Nap1l1, Napsa, Nars1, Ncdn, Ncoa5, Ncstn, Necap2,
Nek6, Nek7, Nek9, Nemf, Nexmif, Nf1, Nfatc2ip, Nfil3, Nfkbib, Nfkbid, Nfkbiz, Ngdn, Nid1, Nkx3-1, Nlrp12, Nnmt, Nod2, Nol10, Nol11, Nol12, Nop58, Nopchap1, Nos1ap, Nos3, Nostrin,
Notch4, Nova2, Nppc, Npy, Nras, Nrbp2, Nrg4, Nrp2, Nsrp1, Ntng2, Nubp1, Nucks1, Nudt18, Nudt5, Numbl, Nup205, Nup42, Nup98, Nupr1, Nxf1, Ocstamp, Olr1, Opn3, Oprk1, Or10j5,
Orai2, Orm1, Osbpl10, Osbpl11, Osmr, Oxtr, Pafah1b2, Pak2, Pak4, Pakap, Pard3, Parp3, Parp9, Pawr, Pbxip1, Pcgf6, Pcsk1, Pcsk5, Pdcd11, Pdcd5, Pdcl3, Pde12, Pdlim7, Pdp1, Pdzrn3,
Pelo, Perm1, Pfkfb2, Pfkfb3, Pfkfb4, Pglyrp1, Pgm1, Pgm3, Pgs1, Phc1, Phf20, Phf21a, Phf23, Phf5a, Phgdh, Phkg2, Pi15, Pi4ka, Pick1, Pigm, Pim1, Pin1, Pitpnm1, Piwil2, Pkm,
Pla2g12a, Pla2g7, Plac8, Plaur, Plcl1, Pld1, Plec, Plekha1, Plekha3, Plekhg2, Plekhg4, Plekhm2, Plekhm3, Plin4, Plp2, Plrg1, Pmepa1, Pno1, Pnpla7, Pole4, Polr1e, Polr3d, POM121C, Pou2f2, Ppic,
Ppm1d, Ppm1g, Ppp1r12b, Ppp1r12c, Ppp1r14b, Ppp1r15a, Ppp1r18, Ppp1r21, Ppp1r3f, Ppp1r9b, Pprc1, Pram1, Prcp, Prdm4, Prelid3b, Prg4, Prkcsh, Prkx, Prm1, Procr, Prpf31, Prpf38a, Prpf40a, Prpf40b, Prr5,
Prrc2a, Prss16, Psen1, Psmb10, Psmb4, Psmb5, Psmb6, Psmb8, Psmc5, Psmd13, Psmd8, Psme1, Psmg4, Psrc1, Ptbp1, Ptk2, Ptpn1, Ptpn2, Ptpn22, Ptpn7, Ptprn, Ptprn2, Ptrh1, Ptx3, Pxk,
Qars1, Qpctl, Qsox1, Qsox2, Qtrt1, R3hcc1l, Rab31, Rab35, Rab37, Rab7, Rad17, Ralgapb, Ralgds, Ranbp1, Rap1gap2, Rasa2, Rasd1, Rasip1, Rasl11a, Rassf1, Rbbp6, Rbm27, Rbm28, Rbm3, Rcan1,
Rcan2, Rce1, Rcn2, Rdh13, Reep3, Rel, Relb, Relt, Rfxank, Rhbdd2, Rhbdf2, Rhno1, Rhoc, Rhoj, Rhoq, Rims2, Rint1, Ripk3, Rlf, Rnf121, Rnf148, Rnf19a, Rnf20, Rnf213, Rnf25,
Rnf38, Ror1, Rpap2, Rpap3, Rpl10, Rpl10a, Rpl13, Rpl13a, Rpl18, Rpl27, Rpl27a, Rplp0, Rps13, Rps15a, Rps5, Rps6ka3, Rps6kb1, Rps9, Rras, Rrp1, Rrs1, Rsph1, Rtn4rl2, Rtp4, Runx1,
Rwdd1, Rwdd4a, S100a11, S100a8, S100a9, Sack1a, Sack1g, Sbno2, Scamp1, Scara5, Sdc1, Sdcbp2, Sdccag8, Sdsl, Sebox, Sec13, Sec61g, Selp, Sema3a, Sema3f, Sema4c, Sema6b, Senp1, Senp3, Septin11,
Serinc3, Serpine1, Sertad1, Set, Setd1a, Setd5, Setd7, Setx, Sf3b3, Sfi1, Sftpd, Sfxn3, Sgsm3, Sh2d3c, Sh3bgrl3, Sh3pxd2b, Shank3, Shc1, Shisa5, Siral2, Skil, Slamf9, Slc11a1, Slc11a2, Slc12a4,
Slc13a5, Slc16a6, Dda1, Slc22a5, Slc25a30, Slc30a4, Slc31a2, Slc35b1, Slc35e4, Slc35g2, Slc36a4, Slc37a1, Slc39a10, Slc39a14, Slc39a7, Slc40a1, Slc41a1, Slc41a2, Slc5a5, Slc66a3, Slc6a8, Slpi, Sltm, Slx4, Smad1,
Smim18, Smpdl3b, Snapc1, Snip1, Snrnp40, Snrpa1, Snrpf, Sntb2, Snx10, Snx20, Snx7, Socs1, Socs3, Sod2, Sowahb, Spaca4, Spaca6, Spats2, Specc1, Sphk1, Spindoc, Spns1, Spon1, Sppl2a, Spred3,
Spsb3, Spx, Srf, Srgn, Srp19, Srpk1, Srpra, Srprb, Srrt, Ssh3, Ssu72, Ssx2ip, Stat3, Steap1, Steap4, Sting1, Strn4, Stx11, Stx12, Stx18, Stx3, Stxbp3, Suco, Sufu, Sugp1,
Sumo2, Supt20, Supt5, Suz12, Sybu, Syncrip, Synj1, Synpo, Sys1, Syt11, Syt12, Tab2, Tac4, Tacc2, Taf10, Taf1c, Taf2, Tanc2, Tank, Taok2, Tap2, Tapbp, Tbc1d10b, Tbc1d15, Tbc1d24,
Tbcb, Tbl1xr1, Tbl2, Tcf12, Tcf25, Tdg, Tead1, Tead4, Tfdp1, Tfrc, Tgfa, Tgfbr1, Tgm2, Thbd, Thbs4, Thg1l, Thpo, Tifa, Timeless, Timm10b, Timp1, Tinagl1, Tiparp, Tirap, Tlnrd1,
Tm9sf4, Tmed4, Tmed5, Tmed7, Tmed9, Tmem119, Tmem120a, Tmem125, Tmem138, Tmem161a, Tmem161b, Tmem167, Tmem181a, Tmem212, Tmem214, Tmem268, Tmem62, Tmem67, Tmem71, Tmem87a, Tmem87b, Tmem9b, Tmx4, Tnf, Tnfaip1,
Tnfaip3, Tnfaip6, Tnfrsf12a, Tnip1, Tnip2, Tnk2, Tor3a, Tpd52, Tpm4, Tpst2, Traf2, Traf3, Traf3ip3, Trak2, Tram2, Trem1, Treml2, Trim3, Trim39, Trim6, Trp53inp1, Trpm8, Trpv2, Tsc22d2, Tsen54,
Tspan9, Tspo, Tsr3, Tssc4, Ttll4, Ttpal, Tuba8, Tubb3, Tubb4a, Tubb6, Tut1, Twf1, Twf2, Txlna, Txndc12, Uba2, Ubd, Ube2g2, Ube2j1, Ube2m, Ube2s, Ubr5, Ufm1, Unc45b, Ung,
Unk, Upp1, Uso1, Usp35, Usp43, Usp53, Vars1, Vasp, Vcan, Vdr, Vgf, Vmp1, Vps26c, Vps37c, Vtn, Vxn, Wars1, Wdr1, Wdr26, Wdr45b, Wdr89, Wfdc8, Whr1, Wsb1, Wtap,
Xaf1, Xbp1, Xrra1, Xtbd1, Yars1, Yipf5, Ypel4, Yrdc, Ythdc2, Zbtb32, Zbtb35, Zbtb37, Zc3h12a, Zc3h7a, Zcchc10, Zcchc12, Zcchc9, Zdhhc13, Zdhhc16, Zfc3h1, Zfp143, Zfp410, Zfp513, Zfp598, Zfp641,
Zfp697, Zfp740, Zfp750, Zfp821, Zmym4, ZNF189, ZNF236, ZNF384, Znrd2, Znrf1, Zscan22, Zswim1, Zswim4, Zw10

Down-regulated or lower (38):
Tmem44 Pgrmc1 Art4 Dcxr Cdkn1c Dgat2 Bckdha Proc Deptor Rdh10 Sord ADH1C Mme Btbd2 Apoc4 Mamdc2 Cryz Ugt3a1 Rdh16 Dhrs3 Tspan15 Afmid Tmbim6 Man2b1 Colec11
Tcea3 Bphl Rnf167 Coq9 Gas2 Cyb5a Hsd17b8 Mip Galm Ugp2 Angptl6 Pebp1 Maob

Study: GSE220520
